Organism: Mus musculus (genes given as human orthologs)
Source: ChEA3 benchmark signatures
Content: genes that go up after a single transcription factor is knocked out, knocked down or overexpressed (GEO study)

Genes (263):
IFIH1 RPS14 CLIC1 FAU COX7C UQCRB LPL CD72 STK17B C1QA ARPC2 CD84 RPL6 AIF1 CYBB RPL13 RPL7A PTPRA S100A4 MGST1 ANTXR2 MAFB RPL36 EVI2A ATRIP
S100A6 SARAF EIF5A EEF1A1 RPS23 ADGRE1 CNIH1 RPS21 HSP90AB1 FCGR3A DYNLRB1 APOBEC1 SFT2D1 RPL35A CD53 PSMA2 IL10RB RNF149 VDAC3 RNASE4 TMA7 CD68 RPS15A ANAPC13 H2AZ1
CST3 LPXN ASAH1 COP1 TIMP2 CTSL RHOQ CD47 SNX2 LY86 LGALS3BP ANXA2 FYB1 SNX17 GMFG TUBA1B GPX1 COX7A2 RPL37A FBXW11 CDK1 DUSP1 SCPEP1 FXYD5 GCLM
PARP9 RPL27 GPR65 CTSC CD302 CLIC4 EEF1B2 CDC42 PCBP1 RPS11 RAP1B FTH1 LIMD2 B3GALNT1 RPL19 MYD88 RPS28 RPL26 PTP4A2 RPL4 ARL4C ATP1B3 RPL35 CCL5 RPS2
GNG5 LAMTOR5 PACSIN2 SCAND1 TPD52 POMP BAG1 PTPN18 GNAS PSMA4 SIRPA LAIR1 SLAMF9 ADAM8 CLEC4D RPS15 TCP1 SLC40A1 MYL6 APOE PTPRC B2M VIM PNP NCKAP1L
PICALM RPL38 IFITM3 ERO1A RPL11 MPP1 TMEM160 H2BC13 RPL36AL RPS4X NCF2 POLR2K DYNLT3 CALM2 MAP4K3 OAZ1 BCCIP HSBP1 PRDX1 P2RY6 TMUB2 NEDD8 NMT1 TM6SF1 RPS25
RPS26 NDFIP1 PCNA RPS27A NDUFV3 RAC1 TMEM176B WNK1 CSDE1 STAP1 PLTP CLTA GABARAP EVI2B RTN4 CD48 OTULINL ITM2B PSME2 FOLR2 RPL36A RGS2 ABCA1 RPL34 IFIT3
LGALS1 MTARC2 YBX1 CD44 SHISA5 EAPP RNF130 CCR5 RPL5 MRPL30 TLR8 SQSTM1 YWHAH RPL7 SPP1 PPIA HEXB ARPC3 B4GALT6 CCNI RPL3 DNAJC7 TMSB4X KXD1 CAPZA2
RPS6 C3AR1 SPTSSA IGF1 RPS3 PYHIN1 RTP4 LGALS9 TGFB1 CXCL16 C1QB RPL39 PSMB7 MPEG1 THEMIS2 SPI1 CTSS RGS1 ALOX5AP CD5L GLRX GLIPR1 LCP1 ISCU FOS
BCAP31 CEPT1 VAMP8 TIFA METRNL SNRPE CDK2AP1 RPL9 SDCBP TAF10 PLIN2 RPS24 ARHGDIB LST1 NDUFA3 EIF4A1 SVBP PSENEN RHOB ZDHHC14 BASP1 KCNN4 MS4A7 SLIRP SRSF5
CDC34 PDIA3 ITGAM TGFBI PKM CD36 ZNRD2 MCM6 MAPK1 PPP2CA EIF3F PF4 CD99

Experiment: VDR KO MOUSE GSE2421 CREEDSID GENE 1152 UP
